Silenced gene: C19orf81
Species: Homo sapiens
Database: CM4AI KOLF21J CRISPRi Gene Perturbation Atlas, Harmonizome

Up-regulated genes (209):
SLC35F4, OR8D1, PROZ, UEVLD, GALNT15, KCNA6, ZNF383, TBC1D21, FPGT, PDILT, GSR, TPGS1, PARVG, CYBB, OR13A1, SLC30A7, CFAP206, AMN, TSPAN16, OR2A1, CYP4B1, DES, FAM209B, WNT4, RUBCN,
TMPRSS3, P2RX3, HLA-F, NPFF, WSB2, CAMK2A, PSG9, KAZALD1, COX7A1, HLF, SRL, GJA5, FBXO40, KCNJ4, KCNH3, CRTAM, NEXN, C10orf90, NCR3, PRPH2, LGALS4, DNMT3L, CEACAM20, CX3CL1, IRGM,
TEKTL1, CACNG1, FAM163A, SCN5A, LVRN, TMEM176A, C4orf50, SFTPB, KHDC3L, GRIK3, TDRD10, DNAJC22, TIPE3, MMP20, EIF4E1B, PPOX, GOLGA8N, SULT1E1, SNAPIN, LDB3, LMOD3, LIPH, NPIPA8, PRDX4, SSPN,
UNC45B, SERPIND1, APOLD1, PLET1, TNNI1, ABCA8, GBA1, TCEA3, MAPK11, TAGAP, NME7, EDN2, PADI3, CPB2, TDRD6, LRP6, MMAB, PTPRC, MCCD1, GPR143, XRCC2, TMEM31, ATP5MJ, PRLR, PLA1A,
ZNF705A, SOHLH1, HSD17B1, OR52E5, SLFN12L, EXTL1, SEMA3G, DDAH2, PENK, ANGEL1, B3GALT2, CLDN34, PGM5, VXN, HAPLN2, PRR15L, CDH17, ABCC9, USO1, CLCNKB, DYRK1B, CFAP65, CBFA2T3, DRC5, CD8B2,
TBC1D26, LRCOL1, C11orf97, PRRT1B, TUBA3E, SQOR, SPATS1, SPDYE11, PCDHB6, THSD8, COPZ2, ASCL3, ATP1A4, MRPL35, PMP22, SLC46A2, ATP13A5, LIM2, TPH1, IL15RA, SERPINA10, GALNT5, TEX46, XPNPEP2, OTP,
KCNF1, TGM2, KISS1, IL16, ISL1, DUSP8, TMEM86A, HTR1E, CST1, CCDC158, GDNF, KCNK9, LRRC10B, EFEMP2, TMEM233, KASH5, MSANTD5, FGFBP1, GTF2F1, TTLL13, PTGDS, TMSB4X, ALDH9A1, CSAG2, GCNT3,
PTH1R, AQP7, SDE2, OVOL3, LOC122526780, TMPRSS12, UGT1A8, CASP7, MMEL1, ACSL5, NRCAM, ZNF534, NXPE1, IRX5, EBF2, NUTM2B, PRPF19, NCCRP1, VGLL1, DEFB109B, RGPD4, BTNL9, SPINT1, ZNF471, HLA-G,
SERINC4, DNAH8, ISL2, CALHM3, ARR3, CCNI2, GABRR2, GPR101, TEX36
